# Tubulin Microtubule Physiological Cues GSE128414 2

Organism: Homo sapiens
Source: Enrichr library RNAseq Automatic GEO Signatures Human
Set type: genes differentially expressed between conditions of a GEO RNA-seq study

Up-regulated or higher (250):
ZBTB46, PPIP5K1, TMX2-CTNND1, TUBA1C, CHP2, TUBB3, RAB31, DENND3, TOM1L1, RPL3P4, INO80D, DNAAF4, PLEKHG2, AZI2, SASH1, AIG1, CCDC39, TENT5A, SEMA3C, AIFM2, BORCS7, SLC25A14, CDKN2B, LIMD2, SOCS5,
ARMH3, UBE2SP2, SCD, MEIS1, PPM1N, NDUFA5, TRIT1, CNTNAP3, CHD4, CSPG4P10, MAP7D3, GTF2H2C, URAHP, PRRX1, LHFPL2, ALX1, NDST3, ARHGEF37, ZNF236, BCL9, THBD, POR, TUBG2, EFNA1, CNTNAP3P2,
CCDC50, PTPN13, CEP126, FLI1, CSNK1A1, LYPD3, CYP2D6, PFKFB4, KHDRBS3, HMGN2P3, KLHL3, DENND6A, TUBA1B, RPL23AP82, EDIL3, KIAA0232, PSD3, RP11-1070B7.3, PIH1D2, BDH2, BTN2A1, GPM6B, USP54, CIC, PDK4,
CACNG8, AEBP2, PTPN22, USP13, SP110, RCE1, AC013264.1, MORN1, ERV3-1, CEP19, VCF1, SP2, XPO7, BTC, PXK, NICN1, RAD50, TNFRSF19, CHMP1B, TBC1D3L, PRIMPOL, MMP14, RMP64, CHKB-CPT1B, TEN1-CDK3,
SLIT2, HMGN2P5, POLR2M, CDC14A, RBM47, UQCC1, AC243587.1, SH3KBP1, LRAT, BBS12, KYNU, VGLL4, SH3BGRL, RP11-529K1.3, FAM13A, PRDM8, TUBBP1, ZFAND5, SOAT1, MED7, CCNT2, ACOX1, SERHL2, TET3, TMEM233,
DZIP1, TUBB2B, RP11-49K24.6, RRAGC, SLC25A34, SHC3, GTF2I, LIX1L, GPCPD1, CDKN1A, RRP7BP, TGFBR2, STEAP1B, FRG1GP, CXXC4, MTRES1, NUDT2, TUBB6, RPS27L, PDGFRA, C1RL, SRSF8, AARSD1, RNF24, LGALS8,
TMEM87A, CLEC2B, PCED1B, TUBB2A, AC002398.9, SMC3, ASTE1, NAMPT, HDGF, IQCN, LA16C-431H6.6, PKD2, BROX, RABL2A, SFR1, AKAP12, RFX7, STPG1, ZEB2, ZNF620, ANKRD26, GATD3, SV2A, XPO1, ANTXR2,
NPM1, CTD-2192J16.20, KIAA0825, SAMD9L, MDFIC, COL21A1, PLAG1, NDUFB1, FAM187A, FNBP1L, GLB1L, TTC19, DNM1, SERINC5, ZNF532, ZNF436, SEPSECS, SMIM3, GNAI1, NSA2, MARCHF7, NLGN1, NSUN6, ALPK1, RRM2B,
TUBA4A, ERMARD, ZIC1, SLC6A9, SMG7, CHCHD5, PRR3, TMX4, FDFT1, TUBA1A, SMURF2P1, NSRP1, TUBB4B, ASF1A, STEAP2, TLR4, SNAPC5, P2RY1, GRB7, TLCD4-RWDD3, BBS1, ZNF462, PCDH18, TAF1B, NHS,
TUBB, POMZP3, PFDN4, AP000347.4, BCKDHA, RHOF, SYNJ2, BEST1, CCDC9B, TUBG1, C2CD2, ATF6B, FAM86B3P, CTD-2574D22.6, TDP2, SPRED3, PBX2, LCA5L, STOM, ZC3H12A, FBF1, ZNF573, ARHGAP19, STAP2, BTG1

Down-regulated or lower (250):
PLEKHJ1, TM2D3, ATG101, SELENOS, GFOD1, TOLLIP, TEKTIP1, WHAMMP3, TMEM181, SHARPIN, CDCA4, AMMECR1L, NDUFS8, RNPS1, RP4-756H11.5, RASSF1, CCDC112, LONP1, RER1, AC009950.1, ELMO3, NKX2-5, CDCA7, P3H2, UBIAD1,
AP1M1, PKD1P6, CEP104, ADRM1, TRIM21, EXOSC3, VAC14, NOP56, ISY1-RAB43, LPCAT1, FBXO45, GARRE1, DDX56, C10orf55, RPP40, LSM3, DUSP3, MTG1, MIGA2, CFAP410, TRAPPC4, DUSP7, FAM185A, MAFK, SNPH,
PTS, CDK2AP2, MEX3D, AGK, GPX8, PPIF, NOC2L, LRRC56, CDK2, B4GALT2, TMEM177, SULT1A3, TMEM170A, MAEA, METRNL, GALNT13, RHOG, GOLGA3, DNAAF10, SLC1A5, EYA3, SRF, REXO2, POLR3K, CELF1,
TBX2, CSTF1, TSPAN15, TIMM44, PTBP1, SHKBP1, TOB2, LATS2, BNIP3P1, RAB33B, JAM3, ANKRD27, FSCN1, CRLF3, XPOT, DR1, DDHD2, B3GNT2, GALNT4, CCND3, ABCD1, MCM10, COQ2, BORCS7-ASMT, OAT,
RAB8A, GRWD1, SORD, GADD45B, AFG2B, SSNA1, PALM2AKAP2, WTIP, FJX1, CCM2, EAF1, RRBP1, BASP1, NCAPH2, POLRMT, HSD17B7, PPM1F, TMEM265, YWHAH, CDR2L, EIF4ENIF1, UBAP2, UQCR10, NXN, GNA11,
NT5DC2, CGREF1, SAP30, RNPEPL1, CLUH, FBXL14, RRP12, TEKT4P2, ISOC2, TRAPPC2, PTRH1, LSM11, NDEL1, SLC48A1, SELENOO, RHOB, MRM1, PCDHA4, RP11-514P8.6, CCN2, PFKP, HERPUD2, BCS1L, PI4K2A, CENPBD2P,
FASTK, C9orf40, REX1BD, RTCA, ZNF282, EIF4EBP1, KREMEN1, TECPR1, E2F1, PXDC1, SLC25A39, HAND2, STK3, XDH, NOSIP, CDR2, CSKMT, PKMYT1, CPEB2, PET117, ALDH16A1, ENSA, PACC1, FKRP, PYCR1,
IFRD2, DNA2, AMOTL2, GBP1, RNF216P1, IER3IP1, CPTP, IDH2, BLOC1S3, FAM204A, PSMG1, DNAAF8, DDX19A, VPS37C, RNF103-CHMP3, CCN1, MAP3K14, SLC25A21, TRIM28, NDOR1, CARM1, BABAM1, POLR3D, FXR2, TLCD1,
RP11-819M15.2, PUSL1, FUT4, SAMD4A, TRAPPC12, MT-ND3, NFKBIB, SLC12A4, SCN5A, RAD51AP1, ASL, FIGN, ARL6IP1, KDELR2, GPT2, ARHGEF18, FAM110A, SLC39A13, CTC-435M10.3, RAD54L, CHIC2, APRT, PIK3CA, TMEM11, PIN1,
BLCAP, PPFIA3, TICAM1, ZNF490, SIVA1, YARS2, MT-ND6, POLG, TMEM102, ILK, ZNF367, ZNF324B, NOCT, FASTKD4, ANKRD54, LBH, CTU2, GPKOW, VKORC1L1, WWC1, SLC39A7, RABIF, B3GALNT2, TEAD4, KRABD3

Study: GSE128414
